Organism: Homo sapiens
Source: KnockTF
Method: differential expression after knockdown or knockout of a transcription factor or cofactor; direction is not given

Most changed genes, in the source's order (500):
FZD3 SH3D19 LAMA2 BCAR1 SOD3 HBQ1 B3GNT8 CLEC4M IGF2 RTN4RL2 BCL3 SARDH CCDC85B RIN3 CAMK2A GUSBP3 HBA1 SERINC2 TRAPPC5 PHLDA2 H2AC17 ROGDI H2AC15 RIN1 ESPN
MLXIPL NRGN ANKAR HMX3 ZNF596 FBRSL1 CACNA2D4 PDE1C COX6B2 SHC2 NOS3 PADI4 SCAND1 PARP10 SAP25 TNFRSF6B SLC39A4 SH3TC1 ZNF628 CTXN1 ITGB4 APP CDC42EP1 LRRC4B SNORA71B
PRRT1 NMT1 H2AC18 MLC1 PRAF2 SNAI3 ZNF358 FAT3 ASPRV1 ATP6V0C JUNB SLC38A3 C1orf159 IKZF2 BOLL RTN4R NECTIN1 FAM174C PDK2 PRKCG POU2F2 GAL3ST1 CORO1B SH2B2 RHPN1
CRB2 NDUFB7 ABCA2 REXO1 ICAM5 ZNHIT2 DBN1 GCNT1 LRP5 FAM81B IL21R CNTN3 PRRG3 SSPOP ARHGAP33 NFIC PITX1 ZNF865 CRTC1 IRAG1 EGFL7 RCN3 PPP1R16A LENG8 PSMA2
ATP8B1 B4GALT6 UFSP1 HSPB1 NBEA PRR22 PTGDS NKAIN1 SH3PXD2B WFIKKN1 DPM3 SECTM1 MED16 SGCB TMEM8B ZNF296 NPHS1 ATN1 H2BC13 SP2 ZDHHC12 CORIN ATP2A1 PKD1 PHLDB3
GABRG2 BCAM CDC42EP2 MXD3 SSC5D CAPN5 NOC4L MYLK2 NKD1 VASN FSTL5 CATSPER1 ETV2 HBG2 RGS14 SPIB TMEM52 RNF208 FAM131C INHA POLR2L MUC20 KLKB1 RPL31 MIB2
ZNF610 ABTB2 C2orf78 TOMM7 NPAS1 RAC3 MPG DYNC2H1 ITGA6 OCLN PPDPF COL6A1 CASKIN1 LSM5 S100A4 SH2D3C NCF2 POPDC2 ALDH16A1 EIF4EBP3 XAGE1B BTBD2 H1-4 DPP7 PDLIM4
RUNX3 TAS2R3 GRIN1 TICAM1 PLEKHA6 ABHD8 ZNF213 LRRTM2 KCTD17 ABCC2 CCL26 H2AZ1 MXD4 ACY1 MTCH2 NDUFS7 FLT3LG GPR137 SLC7A7 TMSB4X HLA-C DISP2 C5AR1 OGG1 PAK6
CIC MAFA SELENOK CT45A2 HBA2 TTYH3 LRFN4 LAMP3 ACD ZYX CDC42BPG ARHGAP4 HLF EYA4 LOC113230 HMGA2 GJA1 TMPRSS15 SYNPO2L SLC4A5 ZNF414 ZNF524 TAL2 FBXW5 HBD
SP140 MUC4 CRTC2 CLIP2 FOXP4 PRR4 RAD9B SHISA4 SHANK1 OSGIN1 ISG20 CTSS NDUFA11 RBM38 CPLX1 NACC1 SLC12A5 THPO MAPK8IP2 MASP2 EDA CASZ1 EPS8L3 OR2AT4 RPL28
RAB7A PDCL2 NHERF2 SPI1 TCF7L1 ZMIZ2 PPP1R10 NHERF1 MDGA1 ECHDC3 ATP10D KLF5 MAMDC4 LOC100294362 SNHG5 GLIS2 SH3GL1 CDK2AP2 RBMS1 RFX1 MGAT5B NUDT19 TLX1 LPAR2 FOSL1
GJA3 JAM2 CACNB4 TXNDC2 DMKN COMTD1 GPR85 ATP6V1G2 COMMD8 TMEM92 LYNX1 CLIP3 TP73 PRR12 MLST8 YARS2 MEP1B ISYNA1 PLAU SYN1 NGFR CHKB-CPT1B NUDT14 SFRP5 ARSA
PLEKHN1 KCNJ8 UBTD1 EGR3 FOXH1 CLDN9 ZNF653 CIZ1 PANX2 SLC2A14 SCN4A ADCK5 POLR1B BIN1 PGAP1 FAM193B UNC119 TOM1 POLR2J TNXB SEMA3B LTBP3 DCAF4L1 SYT13 SF3A1
CHCHD5 SLC7A8 PRKCE MDP1 DTX2 FAM133B MGLL TUBB2B MEST FAM171A2 PLEKHH3 RPL39 ZBTB7A PNPLA3 KGD4 ANKRD20A2P IRF7 DQX1 UBXN1 IMMP1L RELA SNORA22 CLCNKA RNF166 L1CAM
RAB38 SNAPC2 IL17RE RNF126 TP53I13 MS4A4A KCNS3 SGTA USP13 R3HCC1 ZSCAN18 MEIS3 NCF4 POLR1H MMP17 PPP1R14A PRDX1 TMEM54 PRRT3 DGKZ CPXM1 PET117 COBL PPL LRFN3
DDX60 COL6A2 ARL4C SBK1 UGT2B15 VCX3A SMAD3 GLS WIZ HEATR5A ARL8A SH2D2A GRIN2D RPL34 MDH1 CBLN3 WNT5B C1orf56 CATSPERB CT45A5 MRPL4 TBX6 RPS18 SAMD10 ZNF836
MTCP1 PNPLA7 ZNRD2 PRDM12 VWA1 ZNF676 DRAM1 DLX4 IFITM2 SPEG TCF7L2 SYNE2 THSD1 IGFBP3 LRRC56 ADAP1 MYH7B PRF1 FDXACB1 ZNF444 GNGT1 UCN2 RTBDN RHEBL1 DYNLRB1
H1-3 UBXN6 HS3ST3A1 KCP CD14 OR2AG1 DSCR4 FAAP20 TMEM134 JAG1 TBX1 CDT1 RPLP1 CSNK1G2 TMUB1 SLC25A3 LRRC46 SH2B1 LRP2 TCF24 RASSF7 BAIAP2L2 DRC3 GSK3A RGS16
CDK4 DSCR10 AMH SLC8A2 RIPK3 PCBP3 ADAM32 ZNF568 SHARPIN CYP20A1 URB2 ALB CD24 YRDC TXNRD3 CD68 ZBTB45 TPRXL NARS2 FLYWCH1 SORT1 EN1 LMF2 PLEKHG2 YIPF2
ANKRD24 CHPF MTPAP RAB3IL1 SLC39A14 NDUFB2 EIF4A3 FASN SEMA3E SS18L2 PER1 EIF1AX PAK4 CPSF1 TRIM7 RPL9 C8G CLPP MREG CCDC124 LST1 SLC25A17 KANK1 FAM138C COL18A1

Perturbed factor: NKRF (DataSet_04_015)
